Gene set: SETD6
Species: Homo sapiens
Database: Harmonizome dataset CM4AI KOLF21J CRISPRi Gene Perturbation Atlas
Description: SET domain containing 6.  (NCBI Entrez Gene Database, 79918)
Set type: gene perturbation
Association: gene-gene perturbation associations by differential expression of gene A following perturbation of gene B
Measurement: gene expression by RNA-seq

Increased expression (239):
XPNPEP2 PCDHB7 PNMA5 UCP1 CSTL1 PTH2 PAX3 RSPO1 MYOM3 HCRTR2 CA6 ADIPOQ TXNDC2 PLIN4 LAPTM5 CD6 SLC6A4 SLC6A7 FGD2 WDR87 COLEC10 ADGRE3 KNG1 SERPINA11 UNC45B
ASMT SFTPD STAP1 PANO1 PCDHGA12 PRSS21 GRM2 MAFA LKAAEAR1 APOA5 NRGN GPD1 TNFSF4 SPACA5 AIPL1 ABCG5 BSX LRRC10B CPB2 MAGED4 GNRHR OXT IL2RB TRPC5OS CPLX3
CACNG3 GJA9 SPMIP9 GBP6 ROPN1B ST6GALNAC2 LTB4R2 ALX4 SMLR1 ADRB1 XKR3 SPATA22 LTB IRAG2 PYDC5 CCN5 SPATA31H1 SPEGNB TBC1D3I WASH8P H3-7 ACP7 TMEM272 TENT5D VXN
CALHM5 ATP2B3 CCR3 INSRR DMP1 PTPRQ PRB2 OR5H1 OR2A5 FAM3D SLC22A11 SYCP2 TAS2R3 NCBP2L PCDHB11 CLDN5 EDAR C1QL2 SH3TC1 SCIMP TLR6 ZIC4 LIX1 CD48 MAL
TSGA10IP ERVFRD-1 NDRG1 LOXL4 FNDC8 CD5L CD53 MAMLD1 CGB2 RSPH10B C22orf42 PCDHGA4 TEKT1 TEX19 ORM2 WFDC6 MYF6 TMEM132E SLC6A17 THTPA C11orf96 CTAGE4 CTAGE9 GLOD5 LCN8
PCDH12 ANKS4B P2RX2 SH2D1B CYP2D6 GPR150 KCNA5 KCNA7 HPGDS LAMB4 PLA2G5 SMPD1 SLC38A8 SLC6A20 PATE4 LRRK2 C20orf144 LRRC15 SAMD5 UTS2R HLA-DQA2 TH DAPL1 GOLGA8R TSPAN32
ZNF534 ERMN CROCC2 RNF224 CYP4Z1 PRR15L TBC1D28 KIF4B DMTN NPAS4 PXT1 MAPK11 SLC51B CCNO PLGLB1 PCDHGB2 PCDHGB5 MYOZ2 SERPIND1 PMP2 TAS2R43 PPP1R3C TGM3 SLITRK6 ASCL2
SMIM22 AP4S1 ZNF436 TNN ERAL1 DGCR8 CASTOR2 RMDN3 DDX39B THOC6 COPS3 IFT54 ZNF540 ITGB1BP1 CLTC ZNHIT6 NOVA2 ZNF25 SOX2 CCDC184 TBX20 SRD5A1 KANK3 IFT70B GABRA1
APOOL AGAP2 UNC13B DYSF SH3GL2 MAP3K5 ACRV1 KIF3C FXYD2 RNFT2 INCA1 TNNC2 GUSB GPR20 VEGFD ADAM12 SHBG ZSCAN22 TUBA3D KLHDC8A MFSD6L FGF13 SELENOV H2BC15 JUND
UFD1 AVPI1 LRP11 RMND1 ADGRL1 SLC45A1 MZT2B MTCL1 TBC1D30 C3orf62 UBE2L6 C21orf91 OCIAD1 DDRGK1

Decreased expression (108):
C17orf78, MBOAT4, ECEL1, SPTBN5, FRZB, C6orf163, HES4, PON3, KCNF1, ZMYND12, KCNJ9, DNAH8, IFI6, GPRC5A, APOL6, LYNX1, CBFA2T3, NOL3, DAND5, CD1D, CHRND, PIRT, LRRN4, ADCY4, TSPAN16,
MEOX2, PCDHA1, SLC17A6, ANKRD53, LOC122539214, PLPP4, NPAP1, DXO, GGTA1, FGF23, C17orf113, SEMA4F, PATL1, MAPK15, TEFM, SP1, SLF1, NBPF8, GLG1, TNNT2, C5orf63, CHRM2, LRRIQ1, DCP1B, CTNNBIP1,
KATNBL1, RRAS, PIK3C3, RSPH9, MRPS16, IGSF22, TBL3, SRRD, KLHDC2, USP31, ATOSB, NIBAN1, GYS1, KCNH2, SBF2, ZCCHC14, MCM5, ID3, GAS7, SOX12, EMILIN1, ALOX12B, TXLNB, NPPC, TRIM72,
CPEB1, SNX31, GSDMA, DLAT, DNAH5, BTBD1, BAG6, A2M, HPCAL1, CACNB1, FHIP2B, HOOK2, FLT3LG, JPH2, PRSS48, CR1, TMBIM4, RREB1, SEC61G, LSM8, ISYNA1, RALGPS1, PCTP, E2F4, LPAR1,
RANGAP1, AXIN2, PNMA6A, STUB1, PPP3R1, H3-3B, PPIL4, EMG1
